Gene list: CPC010 MCF7 24H-fluphenazine dihydrochloride-10.0
Species: Homo sapiens
Database: Enrichr library LINCS L1000 Chem Pert
Set type: genes differentially expressed after treatment with a drug or compound
Resource: https://clue.io/

Up-regulated or higher (78):
ABCA5, ABCA6, ACSF2, ADH5, AICDA, AKR1C1, AKR1C2, ALPK3, AMACR, AMOT, ARHGAP28, ARHGAP35, ARHGEF10, ARL6IP4, ASAP2, ATP2B1, ATXN1, BATF, BAX, BCL7B, BCR, BHLHE40, CA12, CACYBP, CALY,
CASP10, CBFA2T2, CCDC92, CCL18, CD80, CDC20, CDC25B, CDK4, CEP43, CEP85, CIB2, CLEC4A, COPZ2, CREM, DHRS2, DLGAP4, DNMT3L, DOCK2, DPYD, DSG2, DUSP22, EIF4E, EP400, F3, FBXO11,
FRS2, FTSJ1, GHR, GMNN, GPD2, GUCY1B1, H2AX, HDAC6, HLTF, IFNGR1, ITGAE, KCNK1, LMO4, NAXD, NOTCH1, NVL, PECR, PROS1, PTK2B, RECK, SMC1A, TCERG1, TIPARP, USP14, ZNF821,
ZNF83, ZNF862, ZNF91

Down-regulated or lower (45):
AASS ACTB APAF1 APOA1 ARHGDIB ARMC8 ARSD ASPN CCNC CD55 CDK10 CES3 CHML COL4A6 COL5A1 DAXX DNAH9 ECEL1 FXYD3 GPATCH3 GUCA2B HNRNPC IDH3G IL16 KAT8
LIMCH1 NR4A2 NREP NRTN OR7C1 OXCT1 PGAM1 PHKA1 PLEKHH3 PPID PTMA PTPN21 RAB31 SLC38A7 STAT5B TBC1D1 TFDP1 TIMM17B TSPAN6 WWC2
